Organism: Homo sapiens
Source: Harmonizome dataset LINCS L1000 CMAP Signatures of Differentially Expressed Genes for Small Molecules
Set type: small molecule perturbation
Association: gene-small molecule associations by differential expression of gene following small molecule perturbation
Measurement: gene expression by L1000 assay

Increased expression (58):
- HOXB7 (homeobox B7)
- MME (membrane metalloendopeptidase)
- COL5A2 (collagen type V alpha 2 chain)
- SEMA3C (semaphorin 3C)
- GADD45A (growth arrest and DNA damage inducible alpha)
- ADAM10 (ADAM metallopeptidase domain 10)
- IRS1 (insulin receptor substrate 1)
- ZNF91 (zinc finger protein 91)
- DKK3 (dickkopf Wnt signaling pathway inhibitor 3)
- IL1R1 (interleukin 1 receptor type 1)
- FGFR2 (fibroblast growth factor receptor 2)
- EIF5A (eukaryotic translation initiation factor 5A)
- TNS3 (tensin 3)
- EIF2S3 (eukaryotic translation initiation factor 2 subunit gamma)
- IGFBP7 (insulin like growth factor binding protein 7)
- ASRGL1 (asparaginase and isoaspartyl peptidase 1)
- ZFP36L1 (ZFP36 like 1 zinc finger CCCH-type)
- SET (SET nuclear proto-oncogene)
- HOXB6 (homeobox B6)
- TRIM2 (tripartite motif containing 2)
- CALML4 (calmodulin like 4)
- SLC3A1 (solute carrier family 3 member 1)
- MMP1 (matrix metallopeptidase 1)
- LOC100505650
- CASP2 (caspase 2)
- OBSL1 (obscurin like cytoskeletal adaptor 1)
- AMIGO2 (adhesion molecule with Ig like domain 2)
- HNRNPL (heterogeneous nuclear ribonucleoprotein L)
- HOXB2 (homeobox B2)
- HNRNPH1 (heterogeneous nuclear ribonucleoprotein H1)
- STX1A (syntaxin 1A)
- CPM (carboxypeptidase M)
- TES (testin LIM domain protein)
- IFI6 (interferon alpha inducible protein 6)
- PXDN (peroxidasin)
- TFPI2 (tissue factor pathway inhibitor 2)
- KAZN (kazrin, periplakin interacting protein)
- SRSF6 (serine and arginine rich splicing factor 6)
- CDKN1C (cyclin dependent kinase inhibitor 1C)
- GULP1 (GULP PTB domain containing engulfment adaptor 1)
- H2BC8 (H2B clustered histone 8)
- SCGB1D2 (secretoglobin family 1D member 2)
- TPM4 (tropomyosin 4)
- TMCC1 (transmembrane and coiled-coil domain family 1)
- CYB5R2 (cytochrome b5 reductase 2)
- VTCN1 (V-set domain containing T cell activation inhibitor 1)
- 1060P11.3
- B4GALT1 (beta-1,4-galactosyltransferase 1)
- HBE1 (hemoglobin subunit epsilon 1)
- BLNK (B cell linker)
- VAV3 (vav guanine nucleotide exchange factor 3)
- CYP4B1 (cytochrome P450 family 4 subfamily B member 1)
- AUTS2 (activator of transcription and developmental regulator AUTS2)
- CASP1 (caspase 1)
- RND3 (Rho family GTPase 3)
- DNAJB1 (DnaJ heat shock protein family (Hsp40) member B1)
- STS (steroid sulfatase)
- SSR3 (signal sequence receptor subunit 3)

Decreased expression (68):
- FASTKD5 (FASTK mitochondrial RNA regulator 5)
- PIP (prolactin induced protein)
- UQCRH (ubiquinol-cytochrome c reductase hinge protein)
- CXCL13 (C-X-C motif chemokine ligand 13)
- CSGALNACT1 (chondroitin sulfate N-acetylgalactosaminyltransferase 1)
- SPINK2 (serine peptidase inhibitor Kazal type 2)
- POLG2 (DNA polymerase gamma 2, accessory subunit)
- ANKRD28 (ankyrin repeat domain 28)
- NR1D2 (nuclear receptor subfamily 1 group D member 2)
- DUSP10 (dual specificity phosphatase 10)
- TNPO1 (transportin 1)
- CPS1 (carbamoyl-phosphate synthase 1)
- SLC27A2 (solute carrier family 27 member 2)
- ASPM (assembly factor for spindle microtubules)
- PRDX4 (peroxiredoxin 4)
- RGS5 (regulator of G protein signaling 5)
- ENPP1 (ectonucleotide pyrophosphatase/phosphodiesterase 1)
- KYNU (kynureninase)
- IGLJ3 (immunoglobulin lambda joining 3)
- BEX3 (brain expressed X-linked 3)
- SELL (selectin L)
- NELL2 (neural EGFL like 2)
- P4HTM (prolyl 4-hydroxylase, transmembrane)
- CD69 (CD69 molecule)
- CEP350 (centrosomal protein 350)
- KCNK1 (potassium two pore domain channel subfamily K member 1)
- TUBB2A (tubulin beta 2A class IIa)
- CXADR (CXADR cell adhesion molecule)
- PDK4 (pyruvate dehydrogenase kinase 4)
- ASCL1 (achaete-scute family bHLH transcription factor 1)
- UCHL1 (ubiquitin C-terminal hydrolase L1)
- SELE (selectin E)
- FABP4 (fatty acid binding protein 4)
- CCNB1 (cyclin B1)
- AKR1C1 (aldo-keto reductase family 1 member C1)
- PTGER4 (prostaglandin E receptor 4)
- RNF167 (ring finger protein 167)
- CLEC2B (C-type lectin domain family 2 member B)
- EGR1 (early growth response 1)
- ID3 (inhibitor of DNA binding 3)
- PTTG1 (PTTG1 regulator of sister chromatid separation, securin)
- NTRK2 (neurotrophic receptor tyrosine kinase 2)
- CHI3L2 (chitinase 3 like 2)
- A2M (alpha-2-macroglobulin)
- GLIPR1 (GLI pathogenesis related 1)
- AKR1C2 (aldo-keto reductase family 1 member C2)
- TJP2 (tight junction protein 2)
- F8 (coagulation factor VIII)
- NMB (neuromedin B)
- HOMER1 (homer scaffold protein 1)
- SYNM (synemin)
- SERPINI1 (serpin family I member 1)
- TENT5A (terminal nucleotidyltransferase 5A)
- TCIM (transcriptional and immune response regulator)
- CCNE2 (cyclin E2)
- LPL (lipoprotein lipase)
- IMPDH2 (inosine monophosphate dehydrogenase 2)
- BEX1 (brain expressed X-linked 1)
- IGKV4-1 (immunoglobulin kappa variable 4-1)
- PDE8B (phosphodiesterase 8B)
- CCL19 (C-C motif chemokine ligand 19)
- SIK1 (salt inducible kinase 1)
- IGLV3-19 (immunoglobulin lambda variable 3-19)
- PFKP (phosphofructokinase, platelet)
- IGL (immunoglobulin lambda locus)
- CLGN (calmegin)
- MGP (matrix Gla protein)
- FAM107A (family with sequence similarity 107 member A)

Set: BRD-K90382497_GW-843682X_MCF10A_3_h_10_um
